Organism: Homo sapiens
Source: CM4AI KOLF21J CRISPRi Gene Perturbation Atlas, Harmonizome

Up-regulated genes (212):
ACADL, ACTL8, AKAP11, ANGPT4, ANKLE1, ANKRD30A, ANKRD6, ANKS4B, AP1G2, APOL6, ARSH, ASCL5, ATOH7, ATP6V1D, B4GALNT2, BARX2, BIN2, BTLA, BTNL8, C4orf46, CA1, CA5A, CABP5, CACNA1G, CACNA1S,
CAMK1, CAMK2B, CAPN9, CARD18, CASP4, CATSPERT, CATSPERZ, CCDC28B, CD3D, CDC50A, CDC5L, CELF3, CEP295NL, CFAP157, CIMAP1B, CLEC12A, CLEC19A, CPB1, CRISP1, CRYBA1, CSDC2, CST6, CXCL16, CYB561, CYS1,
DEFA5, DIRAS2, DNAH8, DRD2, DRD3, DTHD1, DYTN, EFCAB3, EGFL8, EIF4E2, ELAVL4, ELMOD1, ENTHD1, EPHA10, ERMN, EZHIP, FAM228A, FAM240C, FATE1, FBXL8, FCMR, FGF9, FOXI3, GALNT10, GBX1,
GGT5, GJB4, GJC1, GLIPR1L2, GLYATL1B, GMFG, GOLGA6L4, GP5, GPATCH4, GRIPAP1, GSDMC, H2BC1, HAS1, HDC, HTD2, HTR1B, HTR6, ID1, IL1R1, IL36B, IL6, ITPKA, KARS1, KAZALD1, KCNA2,
KCNC2, KIF19, KLK5, LGALS4, LHFPL6, LMO1, LOC107986837, LOC124903233, LOC124903372, LRRC73, LRRIQ3, LRRTM1, LSM12, LTF, LYPD5, MAP3K7CL, MATN2, MOV10L1, MRPL1, MRPL40, MRPS16, MUC22, MYH13, MYH15, MYPOP,
NANS, NCR3LG1, NFX1, NPFF, NPIPB9, NR5A1, NT5C1B, NUDT15, OLIG3, OR1C1, OR2F1, OR52E5, OR5P3, OR8A1, OVCH2, OVGP1, PCDHA3, PEAR1, PHACTR2, PI16, PI3, PKD1, PLAC9, POTEF, PPP1R27,
PPP1R2C, PRDM1, PRSS38, PRSS56, PSD2, PTBP1, PTPN22, R3HCC1, RAB36, RAG1, RASA4, RASSF10, RCC1L, REST, RSBN1L, RSPRY1, RTL9, SAMD7, SARS2, SCFD2, SEPTIN12, SH2D3A, SLC22A11, SLC23A3, SLC6A18,
SLC6A4, SOX18, SPACA3, SPEF1, SPEGNB, SPINK9, SPOUT1, STING1, STX1B, TAF9B, TAS2R43, TCF7L1, TIA1, TIMD4, TLR5, TMEM132E, TMEM258, TMEM272, TMEM40, TMEM71, TMEM88, TMOD1, TPSB2, TPSG1, TRPV5,
TVP23A, UCP2, UGT1A8, UMOD, UNC13B, UQCC4, WNT2, YTHDF3, ZC3H11D, ZNF182, ZNF470, ZNF479

Silenced gene: CHURC1
